Organism: Homo sapiens
Source: Harmonizome dataset Tahoe Therapeutics Tahoe 100M Perturbation Atlas
Set type: drug perturbation
Association: gene-drug perturbation associations by differential expression of gene following drug perturbation
Measurement: gene expression by RNA-seq

Increased expression (100):
COL6A3 MYH9 ERRFI1 EXT1 AHNAK ITGB1 NAMPT SMAD3 PLOD2 ARRDC3 MAP4K4 KYNU HSP90AB1 CD44 HIF1A TRIO FAM13A FAT1 MACF1 PLEC MSN DSCAM SHB UBR5 ATP13A3
FLNA MED13L HNRNPA2B1 PALM2AKAP2 HSP90AA1 BNIP3L WDR26 BHLHE40 ANKRD17 ASPH HPCAL1 WNK1 CSDE1 ADM IGF2BP3 YWHAQ AGAP1 APP ANKRD11 CALM2 PPP1R15A RNF24 KDM3A GSE1 ANO6
IGF2R ACTN1 SMYD3 DCBLD2 TXNIP SPTBN1 CENPF GPCPD1 PHLDA1 CFDP1 IL1R1 NFE2L1 CRIM1 EEF1A1 MYO10 NIBAN2 AHR HSPD1 TNKS PABPC1 HDAC9 ADNP TXNRD1 HNRNPH1 BNIP3
ESYT2 EP300 PRRC2C DYNC2I1 EIF4A1 TLN1 CAB39 IGFBP5 ACBD6 EPAS1 MEF2A NONO WDFY3 HSPA8 ANKRD28 AKAP13 DST NALF1 RLF MICAL2 JAG1 PPP1R12A ATXN1 YWHAE EXOC6B

Decreased expression (100):
IGFBP3, GAPDH, HLA-B, VIM, TIMP3, SERPINE2, TGFBI, CXCL8, TMEM158, TMSB10, CDH13, POTEF, IL6, FN1, FTL, F3, HLA-C, HSPA5, RABGEF1, PTMA, HLA-A, LOX, SEMA5A, HSP90B1, FTH1,
TPT1, COL6A1, KMT2C, HYCC1, EGFR, LMAN1, S100A6, TENT5A, PDIA3, RAI14, PFKFB4, GARS1, P4HA2, TMEM165, TPST1, FNIP1, UBC, HM13, NDRG1, MAP4, COL1A2, ZC3HAV1, LRRFIP1, N4BP2L2, TFPI2,
S100A10, HMGA2, TAX1BP1, TPM4, RPL11, PTGES2, MMP12, COG6, RAB7A, VDAC1, MORF4L2, TPM1, ITCH, TNS3, SPDYA, ANKIB1, COL5A1, RAB1A, RPS6, ACTG1, LIMS1, HSPA9, PPIB, SPARC, PTTG1IP,
SEC31A, NBAS, B2M, TUBA1B, TRPC4AP, S100A9, FGFR1, RAB6A, PNPLA8, BSG, RPL31, LSAMP, ROS1, ITPR1, NUCB2, RALA, NOP58, KDELR2, RAB5A, BTG1, TFPI, TTYH3, COL5A2, MAGT1, CCNI

Gene set: Clonidine (hydrochloride)_SW 1088
Clonidine (hydrochloride) perturbation in SW 1088 cell line (Tahoe Therapeutics)
